Set: CB-24-FA25_0.1uM
Species: Homo sapiens
Database: Harmonizome dataset NIBR DRUG-seq U2OS MoA Box Gene Expression Profiles
Description: Dose=0.1uM, Spiperone (Novartis, 5265)
Link: https://pubchem.ncbi.nlm.nih.gov/compound/5265
Set type: drug perturbation
Association: gene-drug perturbation associations by differential expression of gene following drug perturbation
Measurement: gene expression by RNA-seq

Increased expression (41):
- TIMP1 (TIMP metallopeptidase inhibitor 1)
- C12orf57 (chromosome 12 open reading frame 57)
- NDUFA11 (NADH:ubiquinone oxidoreductase subunit A11)
- LGALS1 (galectin 1)
- RPS15 (ribosomal protein S15)
- SERP1 (stress associated endoplasmic reticulum protein 1)
- OAZ1 (ornithine decarboxylase antizyme 1)
- BLVRB (biliverdin reductase B)
- PGP (phosphoglycolate phosphatase)
- HMGA1 (high mobility group AT-hook 1)
- RPL28 (ribosomal protein L28)
- ECI1 (enoyl-CoA delta isomerase 1)
- RPL18 (ribosomal protein L18)
- RPSA (ribosomal protein SA)
- COX5B (cytochrome c oxidase subunit 5B)
- NDUFA3 (NADH:ubiquinone oxidoreductase subunit A3)
- NDUFB10 (NADH:ubiquinone oxidoreductase subunit B10)
- POLR2L (RNA polymerase II, I and III subunit L)
- FAU (FAU ubiquitin like and ribosomal protein S30 fusion)
- ELOB (elongin B)
- RPS5 (ribosomal protein S5)
- COX8A (cytochrome c oxidase subunit 8A)
- FKBP1A (FKBP prolyl isomerase 1A)
- SNRPD2 (small nuclear ribonucleoprotein D2 polypeptide)
- PPDPF (pancreatic progenitor cell differentiation and proliferation factor)
- DDTL (D-dopachrome tautomerase like)
- POLR2E (RNA polymerase II, I and III subunit E)
- PRRX2 (paired related homeobox 2)
- SF3B6 (splicing factor 3b subunit 6)
- RPS27 (ribosomal protein S27)
- SCO2 (synthesis of cytochrome C oxidase 2)
- RPL37A (ribosomal protein L37a)
- FLCN (folliculin)
- ATP5ME (ATP synthase membrane subunit e)
- ROMO1 (reactive oxygen species modulator 1)
- TMEM205 (transmembrane protein 205)
- PHPT1 (phosphohistidine phosphatase 1)
- S100A6 (S100 calcium binding protein A6)
- TGM2 (transglutaminase 2)
- PLAC8 (placenta associated 8)
- TBCB (tubulin folding cofactor B)

Decreased expression (31):
BTN3A3 NUDT15 SDF2 CHST14 WDR45B RBM3 ACTG1 LRRC37B SUPT5H TFG ZBED3 STT3B HNRNPD PDZD11 HUWE1 MAGED1 TRNT1 SLC35D2 CLNS1A PDCD6IP TSPAN3 PFDN1 DNM1L RPS3A IWS1
DHRS2 TPM1 GLRX5 TAF9 CNDP2 ATIC
